# EGR3

Organism: Homo sapiens
Source: Harmonizome dataset CM4AI KOLF21J CRISPRi Gene Perturbation Atlas
Set type: gene perturbation
Association: gene-gene perturbation associations by differential expression of gene A following perturbation of gene B
Measurement: gene expression by RNA-seq

early growth response 3. This gene encodes a transcriptional regulator that belongs to the EGR family of C2H2-type zinc-finger proteins. It is an immediate-early growth response gene which is induced by mitogenic stimulation. The protein encoded by this gene participates in the transcriptional regulation of genes in controling biological rhythm. It may also play a role in a wide variety of processes including muscle development, lymphocyte development, endothelial cell growth and migration, and neuronal development. Alternative splicing results in multiple transcript variants encoding distinct isoforms.[provided by RefSeq, Dec 2010] (NCBI Entrez Gene Database, 1960)

Increased expression (275):
C6orf58, IL17D, SPATA31H1, PPP1R3C, ZNF750, PCDHB10, TGM3, FAM131C, MRAP, MLANA, KLK6, HRH1, TICAM1, AOC3, GFAP, SCARA5, RNASEL, ACP7, VCX3A, PROX1, CST11, RSPH4A, CAPNS2, CHRNG, UCP3,
CHRND, WDR87, UCP1, CHADL, DSG3, CCL5, ACVR1C, OR2AG1, NDST4, GLUD2, UGT1A8, EGFL6, SLC25A41, FCGR1A, SKOR2, CNTNAP4, FBXL8, TYRP1, HBZ, TAS2R19, ASGR2, RSPH1, THSD1, ETV2, MPP4,
NMUR2, SLC22A7, SLC22A6, NR4A3, CD68, TMEM82, GIPR, SULT1A4, LILRB5, ADAMTSL2, GDNF, SLC23A1, SLC39A5, RFPL2, ANKRD34A, GMFG, TNS4, LCN12, CLCF1, IRF2-DT, ASB2, MYPN, SPATA25, LY6H, KCND3,
SCRG1, ABCA8, ARL14EPL, OSTN, ABCB11, FRK, TMEM40, ACYP1, DUSP9, PVALEF, IQCN, KASH5, CCN5, PLAAT4, ANGPTL8, H3-5, ST6GALNAC1, PNLIPRP1, MYH7, ACER1, ARMC12, OPN5, FAM153A, SLC22A10, AKAP3,
HNF4A, TMPRSS11F, CBLN3, CD5, SRMS, SELPLG, ALB, NKAPL, GRXCR1, LBHD1, IRF8, ALG10B, TACR2, C1QL2, ARHGEF38, ADGRG1, KCNAB3, DMBX1, NPIPB9, SLC22A25, MEOX2, ERVFRD-1, HTR6, CHRFAM7A, HPX,
SLC52A1, TRADD, C16orf78, HUS1B, NUPR1, CCDC184, KCNN4, SEC14L4, TEKT5, KISS1, LHX2, KCNS2, UBQLNL, PAG1, KRT13, P2RX7, SMIM22, LRRC36, VHLL, CLIC5, CT55, DNAH10, CDC20B, RABGGTA, P2RX1,
SIAH3, PCDHA11, TCAP, CCNI2, NKX6-1, MSMP, POU4F1, ADCY4, ARHGAP40, WNT10B, ZNF831, MB, MZB1, DND1, CA5A, GPR62, ZFP92, IGF1, ZC3H11D, CTXN2, IL9R, FGB, SLC17A8, NT5DC4, AGAP2,
SIGLEC15, SYNGR4, CRTAM, IL23R, TEX35, MSH4, KCNH3, PIK3R6, MSANTD1, LRRC74B, PATE2, MYBPH, TTC36, TGM6, TAS2R41, PRSS27, HIGD1C, RBP4, WFDC13, ACADL, PSD2, MAGEC3, ANGPTL7, NUTM2A, LPAR5,
CIDEA, ZNF471, PLGLB1, PRSS50, TMIGD3, NRG4, CAPN13, C1orf167, SLC12A1, CDK3, PDZD7, TRIL, GPR20, SACK1G, GFOD1, DHRS7B, PLA2G4A, NCAPG, LIMD1, UMAD1, SEPTIN9, ACTR10, GINS4, MRPS5, AOPEP,
IL4I1, ADORA2A, LCMT2, FAM227A, SCN1B, PCDH19, ELOVL4, TRAPPC8, LARP4, GPR63, TMEM140, RPGRIP1, HS2ST1, IL34, DCST2, BAD, TULP2, OLFM3, RNF212, TGOLN2, UGDH, TTC6, MRPL19, PHF2, RANBP17,
ATG9A, KLHL9, UBOX5, SDHD, ITSN2, CARD11, GOLT1B, POLR2M, MRM3, TRIM21, SNRNP35, ZSWIM6, MAGI3, MLIP, RPF2, ACTR3, CDH13, EMSY, PRIM2, NXN, NXT2, NPIPB2, ZBED4, INO80C, SCX

Decreased expression (110):
NOS3, FABP6, POMC, RAPH1, SERPINE1, HPS6, UCMA, SAXO2, PTGES3L, KCNJ4, AMDHD1, LMNTD2, DPPA3, SHD, PRSS21, ARHGEF26, LHX1, EMCN, CFLAR, NOXO1, NFIB, RAG2, IMPG2, DDTL, RBM46,
IL5, ZBTB16, TMIE, PCDHB14, MEI4, NPPC, SERPINA10, BTK, STRIT1, SYTL5, STT3A, ACSBG2, PGLS, GET4, SLA, SLC4A3, ANKRD37, PURA, BAIAP2L2, SLC17A7, ARL5A, RTL10, SLCO2A1, RAB11FIP2, FBXO43,
MUC4, ZNF816, LTBR, METTL26, TM2D2, GDAP1, CNTNAP1, TRIM72, USP27X, NMNAT1, VPS11, FTCD, RFTN1, PKDCC, NINJ2, SNAP25, DHX36, NR2C2AP, EIF4A2, WBP2, H3C1, JAG2, SPHKAP, LYPD1, PPIE,
ZNF14, RAE1, PKD1L3, TMEM81, ACSL6, GBA1, MROH8, SYBU, DCX, CCDC146, SPATA21, NOA1, BCL9, EPPK1, MEPCE, ZNF343, PLTP, ATP5MJ, CPEB2, NOS1AP, PRKACB, MAPKAPK3, GABRG2, KLF16, ZNF486,
TRUB1, PHF12, HPS4, TMEM169, PPID, ZBTB49, AP4B1, SLC75A1, NOS1, PSMA2
